Organism: Rattus norvegicus
Source: Enrichr library DrugMatrix
Set type: genes differentially expressed in rat or human cells and tissues after a compound
Resource: https://ntp.niehs.nih.gov/drugmatrix/

Up-regulated or higher (307):
Aadat, Acaa2, Acsl4, Acta2, Acy1, Adamts1, Adamtsl4, Adh1c, Adora3, Adss2, Anxa1, Anxa5, Apoe, Arf4, Atf3, Atp5mc3, Bkgd, Bsg, Btf3, Btg2, Bzw1, Bzw2, C1qa, C1qb, C1qbp,
C1qc, Ca2, Calb1, Calml4, Ccl6, Cd44, Cd53, Cd63, Cd74, Cdc50a, Cdh1, Cebpd, Cfl1, Chmp5, Cib1, Clp1, Clu, Cndp1, Cnn3, Cnot8, Col6a3, Comt, Cotl1, Cp, Cpne3,
Cpt1a, Cr1l, Crat, Crb3, Cryz, Cstb, Ctsc, Ctsd, Ctsl, Ctss, Cubn, Cxcl10, Cxcl11, Cxcl16, Cxxc5, Ddx6, Decr1, Depp1, Dnajc9, Dnpep, Dusp5, Dync1i2, Eef1b2, Ehhadh, Eif3g,
Eif5, Emc3, Epcam, Erlin1, Etf1, F3, F5, Fcgr3a, Folr1, Fos, G0s2, G3bp2, Gadd45a, Gda, Gdf15, Gdi2, Glul, Glycam1, Gnb1, Gpnmb, Gpx2, Gpx3, Gspt1, Gsta3, Hao2,
Havcr1, Hmgb2, Hmgn1, Hmgn3, Hnrnpa1, Hnrnpf, Hnrnpk, Hnrnpm, Hprt1, Hspa8, Htra1, Id1, Id3, Ier2, Il33, Irf1, Irf7, Itm2c, Itprid2, Ivns1abp, Jun, Junb, Kctd1, Klf6, Pnp,
Kmo, Kti12, Lcn2, Ldha, Ldhal1, Lgals3, Lgals3bp, Litaf, LOC100910973, Lsp1, Ltbp4, Lyplal1, Lyz2, Manba, Mgll, Mgp, Minpp1, Mrfap1, Mrps12, Mtarc2, Myadm, Myh9, Myo9b, Nap1l1, Nat8f3,
Ndfip1, Nedd4, Nek6, Nfe2l2, Nit1, Nme3, Npc2, Npm1, Nupr1, Oas1k, Ostf1, Oxa1l, P4hb, Palm2akap2, Pbld1, Pcbp1, Pck1, Perp, Pgam1, Pgcka1, Phb2, Plac8, Plau, Plbd2, Plpp2,
Plpp3, Pnrc1, Pold4, Ppfia4, Ppp2r1b, Prdx1, Prpsap2, Psat1, Psma1, Psma4, Psma6, Psmb10, Psmb9, Psme1, Psme2, Ptcd3, Ptpn11, Ptprj, Pttg1ip, Rab11a, Rab11b, Rab17, Rad23b, Rarres2, Rbbp7,
Rbm8a, Rdh10, Retsat, RGD1561181, Rgs2, Rhoc, Rhog, Rnf10, Rnf5, Rpl10, Rpl12, Rpl23, Rpp14, Rps10, Rps11, Rps17, Rps19, Rps20, Rps6, Rps8, Rpsa, Rrad, Rraga, RT1-Da, RT1-DMb,
Samd9, Sdcbp, Sec11a, Septin2, Serping1, Sf3b2, Sft2d1, Sh3bgrl3, Shisa5, Slc22a18, Slc25a25, Slc25a45, Slc34a2, Slc4a4, Slc6a18, Slc7a9, Smim14, Smtnl2, Snrpel1, Snw1, Snx2, Snx5, Sorbs1, Spcs3, Spp1,
Srsf5, Ssr2, St3gal6, Stat3, Stmn1, Dst, Sypl1, Tacr1, Tagln, Tagln2, Taldo1, Tardbp, Tbca, Tes, Tgif1, Tgm2, Thada, Thnsl2, Tmed9, Tmem176a, Tmem252, Tnfrsf12a, Tns1, Tpm4, Tpt1,
Trappc1, Trim28, Tsc22d1, Tsc22d4, Tsen34, Tspan8, Tuba1b, Tubb4b, Tubb5, Txn1, Txnip, Tyrobp, Uba2, Ube2b, Ube2j2, Ube2l6, Ubl3, Ugdh, UGT1A6, Uhrf2, Usp18, Vim, Vmp1, Wbp2, Wdr1,
Wfdc2, Wls, Ywhah, Zfand6, Zfp36, Zfp36l1, Zfp36l2

Down-regulated or lower (293):
Abca2, Abhd14a, Abhd17c, Acaa1b, Acadm, Acads, Acsm2, Acss2, Adi1, Afg1l, Agxt2, Ahcy, Ak2, Akr1b1, Akr7a3, Alas2, Amacr, Amfr, Anpep, Apcs, Apoo, As3mt, Aspg, Atp5f1a, Atp5f1c,
Atp5f1d, Atp5mc1, Atp5mc2, Atp5mf, Atp5pb, Atp5po, Banf1, Bckdhb, Bckdk, Bola1, Bpnt1, Bri3, Btbd2, Camk2n1, Cbs, Cbx6, Cdo1, Cela1, Ces1c, Chchd3, Chst10, Cisd1, Cisd3, Clcnka, Cltrn,
Cmbl, Cox5a, Cox7b, Crtap, Cryab, Crym, Cs, Csad, Cwc27, Cxcl12, Cyb5a, Cycs, Cyp2e1, Cyp4a8, Dao, Dcn, Dcxr, Ddc, Defb1, Dgkg, Dhrs11, Dhtkd1, Dio1, Dpp4, Dusp3,
Dusp7, Echdc1, Echs1, Eci3, Egf, Ehd1, Enpep, Ephx2, Espn, Fahd1, Fahd2a, Fam149b1, Fam20c, Fbp1, Fmc1, Fmo1, Fmo3, Fn3k, Fth1, Fuom, Fxyd2, G6pc1, Gabarap, Galnt11, Gamt,
Gatm, Gbe1, Gc, Gclm, Glb1, Glod5, Glyatl2, Glyr1, Gng13, Gnmt, Grhpr, Gss, Gsta2, Gstp1, Gtf2b, Gucy1b2, H1f0, Hacl1, Hddc3, Hnmt, Hoga1, Hsd11b2, Hspe1, Iah1, Ibsp,
Idh3g, Igfbp2, Igfbp3, Igfbp5, Igsf11, Inmt, Ip6k1, Isyna1, Kcna2, Kdelr1, Khk, Kiaa1191, Kifc1, Klc1, Klf9, Kmt2b, Krt7, Lactb2, Lage3, Lamtor1, Ldhb, Ldhd, LOC103690178, LOC302085, LOC685548,
LOC690109, Lrp2, Macrod1, Mapk6, Mcee, Mcrip2, Mdh1, Mdh2, Me1, Med25, Mfn2, Mgat4b, Micos10, Mif, Mkln1, Mpc1, Mpst, Mrpl15, Mrpl16, Mrpl28, Mrps5, Mrps7, Msrb1, Ncbp1, Ndrg1,
Ndufa5, Ndufb10, Ndufb11, Ndufb5, Ndufb7, Ndufb8, Ndufs7, Ndufv2, Nherf1, Nipsnap1, Nlgn2, Nnt, Nrep, Nudt4, Nudt7, Odc1, Osgin1, Pah, Park7, Parp16, Pcca, Pccb, Pecr, Phpt1, Pklr,
Plcg1, Pmpca, Popdc2, Ppp1cc, Ppp1r1a, Ppp1r1b, Prelid1, Prodh2, Prph, Prss8, Psmb3, Psmc2, Psph, PTHR1, Pts, Pyroxd2, Rab29, Rbis, RGD1564906, RGD1565889, Rhcg, Rida, Rnh1, Rnpep, Rpl29,
Rpl6, Rps3a, Rtcb, S100a1, S100a4, Samm50, Scnm1, Sdc2, Sdhb, Sdhd, Selenop, Sephs1, Sephs2, Septin4, Sert1, Shmt2, Slc19a1, Slc22a12, Slc22a2, Slc25a10, Slc25a3, Slc27a2, Slc29a3, Slc2a5, Slc37a4,
Slc38a3, Slc3a1, Slc48a1, Slc6a8, Slc7a12, Slc7a7, Slc9a3, Slco1a1, Slco1a8, Smad5, Smpd1, Snx6, Sod1, Sostdc1, Sparc, Spp2, Tff3, Thap4, Timm13, Timm8a1, Tmed7, Tmem14c, Tmem223, Tmem256, Tmem50b,
Tmem51, Tmlhe, Trim35, Tsku, Tst, Ucp1, Ufsp2, Umod, Upb1, Uqcc2, Uqcrh, Urod, Vdac3, Wsb2, Xylb, Ywhag, Zeb1, Zfp541

Gene list: Cholecalciferol-8 mg/kg in CMC-Rat-Kidney-5d
